Organism: Homo sapiens
Source: Harmonizome dataset Tahoe Therapeutics Tahoe 100M Perturbation Atlas
Set type: drug perturbation
Association: gene-drug perturbation associations by differential expression of gene following drug perturbation
Measurement: gene expression by RNA-seq

Increased expression (100):
PABPC1 RPS6 MCL1 HDAC9 HSP90B1 GBE1 IARS1 JMJD1C PHLDA1 PDIA3 P4HB DGKI POTEF PBX3 EXT1 SHANK1 PHC2 SET AGO2 GOLGA4 HSPA9 UAP1 RPLP0 NDRG1 MAP1LC3B
EFL1 FRMD6 IMMP2L PTPRG PCBP2 RABGAP1L GLRX HSPD1 MAP4K5 KTN1 HMGA1 FOSL1 SEC24A RPLP1 UPP1 PPFIBP1 ETS1 GARS1 RB1CC1 ZNF638 UBXN4 ENO2 TRAM1 SLC2A13 SLC7A11
RPS20 IGF2BP2 TIMM23B PTEN PICALM USO1 TTC3 TMF1 MAPKAP1 ZBTB38 CHIC2 CREB5 AAK1 AXL PABPN1 UBR3 TMEM156 PKM TM4SF19 LYSMD3 ARFGEF1 KIDINS220 FAM120A SNX13 KPNA4
RPS8 IBTK CSGALNACT2 RASA2 ADAM17 BTBD10 SARS1 UBA6 ECPAS DNAJC5 ZNF207 RPS27 SMURF2 IVNS1ABP PPP1R15A MTDH PDCD4 PRELID2 COPA CASP4 CUTC ENTPD7 MYCBP2 IGF2BP3 FN1

Decreased expression (100):
- DLC1 (DLC1 Rho GTPase activating protein)
- TTR (transthyretin)
- ABL2 (ABL proto-oncogene 2, non-receptor tyrosine kinase)
- RAD21 (RAD21 cohesin complex component)
- HSPA5 (heat shock protein family A (Hsp70) member 5)
- SEMA3A (semaphorin 3A)
- STC1 (stanniocalcin 1)
- STAT1 (signal transducer and activator of transcription 1)
- LPP (LIM domain containing preferred translocation partner in lipoma)
- ITGB1 (integrin subunit beta 1)
- MTAP (methylthioadenosine phosphorylase)
- TRIO (trio Rho guanine nucleotide exchange factor)
- SP100 (SP100 nuclear body protein)
- AHNAK (AHNAK nucleoprotein)
- TPT1 (tumor protein, translationally-controlled 1)
- PRRC2B (proline rich coiled-coil 2B)
- ZNF438 (zinc finger protein 438)
- RBM39 (RNA binding motif protein 39)
- C2CD2 (C2 calcium dependent domain containing 2)
- SAMD4A (sterile alpha motif domain containing 4A)
- LARP4B (La ribonucleoprotein 4B)
- DDX5 (DEAD-box helicase 5)
- EIF3H (eukaryotic translation initiation factor 3 subunit H)
- TCF12 (transcription factor 12)
- ELL2 (elongation factor for RNA polymerase II 2)
- SSR3 (signal sequence receptor subunit 3)
- DDX3X (DEAD-box helicase 3 X-linked)
- RSL1D1 (ribosomal L1 domain containing 1)
- MKI67 (marker of proliferation Ki-67)
- TEX10 (testis expressed 10)
- SBF2 (SET binding factor 2)
- RIGI (RNA sensor RIG-I)
- ARL6IP1 (ARL6 interacting reticulophagy regulator 1)
- STAU1 (staufen double-stranded RNA binding protein 1)
- TEAD1 (TEA domain transcription factor 1)
- FUS (FUS DNA/RNA binding protein)
- STK4 (serine/threonine kinase 4)
- CAP1 (cyclase associated actin cytoskeleton regulatory protein 1)
- NR6A1 (nuclear receptor subfamily 6 group A member 1)
- UBR5 (ubiquitin protein ligase E3 component n-recognin 5)
- SCD (stearoyl-CoA desaturase)
- KDM3A (lysine demethylase 3A)
- FRMD4A (FERM domain containing 4A)
- ZFAND3 (zinc finger AN1-type containing 3)
- LCORL (ligand dependent nuclear receptor corepressor like)
- HSPA8 (heat shock protein family A (Hsp70) member 8)
- YWHAE (tyrosine 3-monooxygenase/tryptophan 5-monooxygenase activation protein epsilon)
- RPL32 (ribosomal protein L32)
- SAMD12 (sterile alpha motif domain containing 12)
- ADAR (adenosine deaminase RNA specific)
- APP (amyloid beta precursor protein)
- PRKDC (protein kinase, DNA-activated, catalytic subunit)
- FLNA (filamin A)
- PTMA (prothymosin alpha)
- ANXA2 (annexin A2)
- DIAPH3 (diaphanous related formin 3)
- HNRNPA2B1 (heterogeneous nuclear ribonucleoprotein A2/B1)
- LOC112694756 (uncharaterized LOC112694756)
- PTK2 (protein tyrosine kinase 2)
- RALY (RALY heterogeneous nuclear ribonucleoprotein)
- MACF1 (microtubule actin crosslinking factor 1)
- PCNX4 (pecanex 4)
- TASOR2 (transcription activation suppressor family member 2)
- HLA-C (major histocompatibility complex, class I, C)
- BMAL2 (basic helix-loop-helix ARNT like 2)
- ILF3 (interleukin enhancer binding factor 3)
- ATAD2 (ATPase family AAA domain containing 2)
- CDK12 (cyclin dependent kinase 12)
- RAB7A (RAB7A, member RAS oncogene family)
- IQCJ-SCHIP1 (IQCJ-SCHIP1 readthrough)
- HSP90AB1 (heat shock protein 90 alpha family class B member 1)
- RPL4 (ribosomal protein L4)
- SMYD3 (SET and MYND domain containing 3)
- IFI16 (interferon gamma inducible protein 16)
- ADAMTS6 (ADAM metallopeptidase with thrombospondin type 1 motif 6)
- YWHAZ (tyrosine 3-monooxygenase/tryptophan 5-monooxygenase activation protein zeta)
- SPIDR (scaffold protein involved in DNA repair)
- MYL12A (myosin light chain 12A)
- HNRNPH1 (heterogeneous nuclear ribonucleoprotein H1)
- POLR2A (RNA polymerase II subunit A)
- MATR3 (matrin 3)
- RPL6 (ribosomal protein L6)
- DYNC1H1 (dynein cytoplasmic 1 heavy chain 1)
- HMGA2 (high mobility group AT-hook 2)
- RHEB (Ras homolog, mTORC1 binding)
- EWSR1 (EWS RNA binding protein 1)
- CALR (calreticulin)
- BNC2 (basonuclin zinc finger protein 2)
- ACACA (acetyl-CoA carboxylase alpha)
- STK17A (serine/threonine kinase 17a)
- TRPM7 (transient receptor potential cation channel subfamily M member 7)
- IFI6 (interferon alpha inducible protein 6)
- PPP6R3 (protein phosphatase 6 regulatory subunit 3)
- PAN3 (poly(A) specific ribonuclease subunit PAN3)
- WDR1 (WD repeat domain 1)
- EXOC4 (exocyst complex component 4)
- E2F3 (E2F transcription factor 3)
- BRWD3 (bromodomain and WD repeat domain containing 3)
- DIP2C (DIP2 acetate--CoA ligase C (putative))
- FHL2 (four and a half LIM domains 2)

Set: Lenalidomide (hemihydrate)_RKO
Lenalidomide (hemihydrate) perturbation in RKO cell line (Tahoe Therapeutics)
